Organism: Homo sapiens
Source: Harmonizome dataset Tahoe Therapeutics Tahoe 100M Perturbation Atlas
Set type: drug perturbation
Association: gene-drug perturbation associations by differential expression of gene following drug perturbation
Measurement: gene expression by RNA-seq

Increased expression (100):
DST KYNU PSD3 PM20D1 COL8A1 PDE10A PDE4D PRKN ZSWIM6 CTIF GRAMD1B GBE1 HERC4 RPS4X PITPNC1 SRGAP1 PDLIM5 SMOC1 INTS6 ATP1B3 SMAD2 VCL TGFBR1 PLEKHA5 MCL1
CRIM1 RPL23 TRIO DCBLD2 RPS12 FLNB SLC2A13 PCBP2 GPRC5A DOCK5 ATP2B1 ASPH SLC38A2 PRRC2C RPS17 ATXN1 ADARB2 DOCK4 BMP6 IMMP2L MCTP1 EPHA4 GPC6 NT5C2 SLF1
CHD1 USP34 HUWE1 AKAP13 PRELID2 DYNC1H1 MORF4L2 CDH11 BASP1 MAML3 CREB3L2 ARIH1 PTPRM SAMD4A NRXN3 ANTXR1 ADARB1 EXT1 PDE7B FMNL2 HIVEP2 HSPA8 AADAC OGDH FLRT2
SPTAN1 SPTBN1 SFPQ FER ABL2 CARD16 EEF1A1 NCAPG2 RAD51B VPS13B MAFK PLCB4 RPL17-C18orf32 MARCHF1 AGTPBP1 ATXN7 ATP5F1E GLS2 CEP72 HNRNPC RCOR1 CNOT1 CREBBP CTBP2 UMAD1

Decreased expression (100):
FN1 HSP90B1 NAMPT HSPA5 VIM CYP1B1 CD55 RASSF8 SEMA3A CANX GAPDH PTMA PGK1 STC1 PLCB1 PDIA3 WARS1 CTSL PCBP3 TFPI2 TGFBI SOX4 FTH1 S100A6 LRRFIP1
COL5A2 NALF1 ADAMTS6 PTPN12 CDH13 BZW1 TENM3 OSMR HLA-B FTL SOD2 LOC112694756 TMX4 KPNB1 LMAN1 SEMA3D GNAS VDAC1 ZMYND8 TPM4 ERO1A IFIT3 PYGL IER3 KDM3A
ENO1 DGKD RPLP0 AGAP1 SLC7A2 HSPD1 TPT1 PMAIP1 DDX60 CNOT2 TMSB4X SERPINB2 PJA2 ZC3HAV1 OGA RIGI PTGR1 BTG1 BMERB1 ERC2 RBPJ ITGA2 EIF1 FOXC1 RPLP1
RBMS3 BNIP3 SLC16A6 SMYD3 CCDC68 MAP3K20 AFF4 NCKAP5 RHOB UNC5D HILPDA KDM5B SLC25A37 ANXA2 UBC NPEPPS FAM13A PNRC1 RPL39 SPAG9 CTNND2 TBXT GFPT1 OASL SCCPDH

Gene list: (R)-Verapamil (hydrochloride)_NCI-H460
(R)-Verapamil (hydrochloride) perturbation in NCI-H460 cell line (Tahoe Therapeutics)
